# DENR

Organism: Homo sapiens
Source: Harmonizome dataset CM4AI KOLF21J CRISPRi Gene Perturbation Atlas
Set type: gene perturbation
Association: gene-gene perturbation associations by differential expression of gene A following perturbation of gene B
Measurement: gene expression by RNA-seq

density-regulated protein. This gene encodes a protein whose expression was found to increase in cultured cells at high density but not during growth arrest. This gene was also shown to have increased expression in cells overexpressing HER-2/neu proto-oncogene. The protein contains an SUI1 domain. In budding yeast, SUI1 is a translation initiation factor that along with eIF-2 and the initiator tRNA-Met, directs the ribosome to the proper translation start site. Proteins similar to SUI have been found in mammals, insects, and plants. [provided by RefSeq, Jul 2008] (NCBI Entrez Gene Database, 8562)

Increased expression (267):
BMP8A, TLL1, TFF3, ZSCAN31, EYS, IL1RAPL2, FAM174A, KCTD19, TUBA4B, CYP1B1, BEST4, FLI1, BMP8B, CD48, COL9A2, FOLR3, NINJ2, HLA-DQA2, NDST2, MATN4, H2BC13, CPEB1, NR4A2, ZFAND2A, CCDC110,
RAD9B, ELL3, NACAD, CRTC2, ZNF99, ASAP1, ZNF671, EML5, PIK3IP1, HCFC2, PRLR, TEF, CCM2L, CSTL1, GFRA3, NME9, VSTM2L, ZBTB47, OR5B12, RAB9B, HYAL3, ALOX15, CD200R1L, CCDC60, GADL1,
NUDT18, LONRF3, NPIPA7, CRYGB, RASSF9, LGALS9, ITGB1BP2, CFAP58, SPAG1, ZNF763, ARID5A, MCOLN3, TTLL9, CEP295NL, SFXN3, GYPB, FCRL5, KCNMB1, TRPV2, CA9, ZNF555, CACNB3, C1orf146, SYNDIG1L, PLA2G15,
SAXO5, SPRR2A, SLC2A2, MYZAP, ZNF441, HTR3B, F5, ABCA9, FBXO24, ZNF222, MCMDC2, PABPC1L2B, DUSP9, DUSP8, RHCE, IL6ST-DT, CIMAP1B, LOC122526780, H2BC8, DEUP1, H4C2, MCHR1, FDXACB1, RIPK4, PNLIPRP1,
LDB3, MTMR11, OVOL1, C1orf87, PTPRQ, ATP13A5, PTPRR, SPDYE6, ZNF98, ZNF583, MYBPHL, PDE6C, PARP9, SLC5A8, TNFRSF18, CLEC3A, FPGT, S100G, CCR9, TMEM179, C1QTNF2, ARHGEF33, MC1R, HAPLN1, S1PR5,
OR2A12, LDHAL6A, GOLGA6L9, PROKR1, TMEM74B, COX6A2, PHF7, PCDHGA3, HCK, MUC19, PRR23A, OR2F1, KLK3, FSHR, ITGB7, ZC3H12D, EPHA3, TRIM58, CD5L, F2RL2, LRRC46, CTF1, VWDE, ABCG8, ZSCAN1,
DNAH12, MAN2A2, UFSP1, SYNM, RNFT1, C2orf66, ZNF540, FCRLB, NTN1, SP140L, CNR1, LMX1A, ALOX12B, IGSF9B, ZNF304, SLC17A3, GOLGA8N, PDK2, GSDMA, NR1D1, TMEM200B, GJB6, KCNA5, SPATA16, PRPH2,
TP63, CHST5, SDR42E2, RGS4, TMPPE, ANAPC2, EFCC1, C1orf105, ADAP1, INSL6, RASA4, ART4, DNAH7, LTB4R, STK32A, MFNG, TEX30, TESK1, IRF2BP1, ISLR2, FXYD1, PSMA8, CCNO, ZNF311, TMEM215,
KCNK15, ANGPTL7, KCTD8, LAG3, MST1R, PPP1R3G, CHP2, EPO, CYGB, BATF2, C3orf49, SMIM22, ZMYND15, SNAI2, SCIN, UNC119B, CPZ, PTPN2, DES, SLC24A4, ADIRF, POU3F2, GRM2, FAM168A, TTC6,
DDX5, NIPSNAP1, LTBP1, MSH3, SCML2, LCLAT1, ADIPOR2, WARS2, ACTR3B, SCD, SNIP1, ZNF274, SLC35F5, DUSP23, RNF138, SEC13, BRIP1, CCNB1, KARS1, DLG1, MTHFR, AP1AR, TMEM205, KLHL21, ACCS,
GRHL1, SULT2B1, SYTL5, TRIM68, NAGS, WAC, ADH6, ALG10, HEPHL1, FSCN3, COX5A, ZNF215, SEC24B, LIN52, VAV3, ARID1B, AKAP13

Decreased expression (145):
- ACBD7 (acyl-CoA binding domain containing 7)
- RPRML (reprimo like)
- TMEM170B (transmembrane protein 170B)
- TJP3 (tight junction protein 3)
- CAPN10 (calpain 10)
- ANO7 (anoctamin 7)
- TGFB1 (transforming growth factor beta 1)
- ATP1B2 (ATPase Na+/K+ transporting subunit beta 2)
- PLEKHM3 (pleckstrin homology domain containing M3)
- STK25 (serine/threonine kinase 25)
- PXK (PX domain containing serine/threonine kinase like)
- MOCS1 (molybdenum cofactor synthesis 1)
- HOMEZ (homeobox and leucine zipper encoding)
- CMC4 (C-X9-C motif containing 4)
- FEZF1 (FEZ family zinc finger 1)
- RELA (RELA proto-oncogene, NF-kB subunit)
- SACK1G (scaffolding CK1 anchoring protein G)
- GLIS3 (GLIS family zinc finger 3)
- UQCRHL (ubiquinol-cytochrome c reductase hinge protein like)
- HMGN1 (high mobility group nucleosome binding domain 1)
- GALNT9 (polypeptide N-acetylgalactosaminyltransferase 9)
- LRRC63 (leucine rich repeat containing 63)
- LOXL1 (lysyl oxidase like 1)
- SLFN5 (schlafen family member 5)
- ACADS (acyl-CoA dehydrogenase short chain)
- METTL18 (methyltransferase 18, RPL3 N3(tau)-histidine)
- SNAI3 (snail family transcriptional repressor 3)
- FLT4 (fms related receptor tyrosine kinase 4)
- DGKG (diacylglycerol kinase gamma)
- ADH4 (alcohol dehydrogenase 4 (class II), pi polypeptide)
- LMBRD1 (LMBR1 domain containing 1)
- NT5C (5', 3'-nucleotidase, cytosolic)
- RPLP2 (ribosomal protein lateral stalk subunit P2)
- CPT1A (carnitine palmitoyltransferase 1A)
- ZBTB46 (zinc finger and BTB domain containing 46)
- DUSP18 (dual specificity phosphatase 18)
- CMKLR1 (chemerin chemokine-like receptor 1)
- ZNF445 (zinc finger protein 445)
- HUS1 (HUS1 checkpoint clamp component)
- KCNQ5 (potassium voltage-gated channel subfamily Q member 5)
- RCAN1 (regulator of calcineurin 1)
- TGIF2 (TGFB induced factor homeobox 2)
- PLPP6 (phospholipid phosphatase 6)
- GATD1 (glutamine amidotransferase class 1 domain containing 1)
- RUBCNL (rubicon like autophagy enhancer)
- ZNF350 (zinc finger protein 350)
- GDF3 (growth differentiation factor 3)
- SPDYE16 (speedy/RINGO cell cycle regulator family member E16)
- C1orf226 (chromosome 1 open reading frame 226)
- SEMA4A (semaphorin 4A)
- QRICH2 (glutamine rich 2)
- C1orf53 (chromosome 1 open reading frame 53)
- MUTYH (mutY DNA glycosylase)
- PCDHGA10 (protocadherin gamma subfamily A, 10)
- IZUMO2 (IZUMO family member 2)
- TM6SF1 (transmembrane 6 superfamily member 1)
- CXCL17 (C-X-C motif chemokine ligand 17)
- ZNF630 (zinc finger protein 630)
- ZNG1E (Zn regulated GTPase metalloprotein activator 1E)
- DENR (density regulated re-initiation and release factor)
- NBPF9 (NBPF member 9)
- TRIM29 (tripartite motif containing 29)
- SIGLEC10 (sialic acid binding Ig like lectin 10)
- MLXIPL (MLX interacting protein like)
- ZNHIT2 (zinc finger HIT-type containing 2)
- USP35 (ubiquitin specific peptidase 35)
- MOGS (mannosyl-oligosaccharide glucosidase)
- APOBEC2 (apolipoprotein B mRNA editing enzyme catalytic subunit 2)
- IBA57 (iron-sulfur cluster assembly factor IBA57)
- DDRGK1 (DDRGK domain containing 1)
- CRYBB1 (crystallin beta B1)
- ZNF331 (zinc finger protein 331)
- MCAT (malonyl-CoA-acyl carrier protein transacylase)
- GPKOW (G-patch domain and KOW motifs)
- NIPAL2 (NIPA like domain containing 2)
- USP19 (ubiquitin specific peptidase 19)
- PAQR4 (progestin and adipoQ receptor family member 4)
- BLVRB (biliverdin reductase B)
- MMP15 (matrix metallopeptidase 15)
- THY1 (Thy-1 cell surface antigen)
- SLC22A2 (solute carrier family 22 member 2)
- LRIG1 (leucine rich repeats and immunoglobulin like domains 1)
- C19orf18 (chromosome 19 open reading frame 18)
- KCTD15 (potassium channel tetramerization domain containing 15)
- CD24 (CD24 molecule)
- NCR1 (natural cytotoxicity triggering receptor 1)
- RAD9A (RAD9 checkpoint clamp component A)
- MGAT2 (alpha-1,6-mannosyl-glycoprotein 2-beta-N-acetylglucosaminyltransferase)
- PURB (purine rich element binding protein B)
- HIGD2A (HIG1 hypoxia inducible domain family member 2A)
- POLD1 (DNA polymerase delta 1, catalytic subunit)
- VARS1 (valyl-tRNA synthetase 1)
- ALKBH3 (alkB homolog 3, alpha-ketoglutarate dependent dioxygenase)
- NSD1 (nuclear receptor binding SET domain protein 1)
- COX17 (cytochrome c oxidase copper chaperone COX17)
- GALNS (galactosamine (N-acetyl)-6-sulfatase)
- STAM2 (signal transducing adaptor molecule 2)
- MLH1 (mutL homolog 1)
- RNF130 (ring finger protein 130)
- EME1 (essential meiotic structure-specific endonuclease 1)
- SLC25A3 (solute carrier family 25 member 3)
- ASAH1 (N-acylsphingosine amidohydrolase 1)
- SH3D19 (SH3 domain containing 19)
- GDE1 (glycerophosphodiester phosphodiesterase 1)
- ZNF432 (zinc finger protein 432)
- MTERF2 (mitochondrial transcription termination factor 2)
- SAMD1 (sterile alpha motif domain containing 1)
- RPRD2 (regulation of nuclear pre-mRNA domain containing 2)
- CREB3L4 (cAMP responsive element binding protein 3 like 4)
- PSMD13 (proteasome 26S subunit, non-ATPase 13)
- NID1 (nidogen 1)
- WNT5B (Wnt family member 5B)
- RPS21 (ribosomal protein S21)
- RALB (RAS like proto-oncogene B)
- AK3 (adenylate kinase 3)
- UQCRH (ubiquinol-cytochrome c reductase hinge protein)
- FKBP10 (FKBP prolyl isomerase 10)
- RPS23 (ribosomal protein S23)
- BBLN (bublin coiled coil protein)
- UBA52 (ubiquitin A-52 residue ribosomal protein fusion product 1)
- PSMB2 (proteasome 20S subunit beta 2)
- RNASET2 (ribonuclease T2)
- RPL3 (ribosomal protein L3)
- GARIN5A (golgi associated RAB2 interactor 5A)
- NFKB1 (nuclear factor kappa B subunit 1)
- TSC2 (TSC complex subunit 2)
- ANO4 (anoctamin 4)
- GABRA3 (gamma-aminobutyric acid type A receptor subunit alpha3)
- PARP2 (poly(ADP-ribose) polymerase 2)
- RFX4 (regulatory factor X4)
- WDR18 (WD repeat domain 18)
- CYRIB (CYFIP related Rac1 interactor B)
- PLCXD2 (phosphatidylinositol specific phospholipase C X domain containing 2)
- MXD3 (MAX dimerization protein 3)
- SMOC1 (SPARC related modular calcium binding 1)
- CCDC63 (coiled-coil domain containing 63)
- NT5C2 (5'-nucleotidase, cytosolic II)
- MLH3 (mutL homolog 3)
- SHFL (shiftless antiviral inhibitor of ribosomal frameshifting)
- CEP63 (centrosomal protein 63)
- ZNF483 (zinc finger protein 483)
- ZNF721 (zinc finger protein 721)
- COX18 (cytochrome c oxidase assembly factor COX18)
- ARF4 (ARF GTPase 4)
- ZNF292 (zinc finger protein 292)
